Screen: Cell-essential genes in SF126
Species: Homo sapiens
Database: BioGRID ORCS
Description: Genes with a Scaled Bayesian Factor (BF) greater than 0 were identified as fitness genes (hits) for this cell line in this CRISPR screen. The modified BAGEL analysis computed gene-level BFs by the sgRNAs by averaging them instead of summing them. A 5% FDR threshold was used.
Cells: SF126 (Cancer Cell Line)
Setup: Timecourse, 14 Days
Phenotype: cell proliferation
Library: Human CRISPR Library v.1.1 (CRISPRn, knockout, Cas9)
Format: Pool, negative selection
Genes scored: 17995
Analysis: BAGEL
Hit criterion: Score.1 (Bayes Factor) > 0.0
Study: Behan FM (2019), PMID 30971826

Hits (1693):
PLGLB2, UXT, WDHD1, LCE1E, EIF3A, TEX10, SNUPN, TCP1, RPP38, MED11, LAS1L, NOP16, ABCB7, SLU7, GTF2A2, POP5, SF3A3, DIMT1, MAD2L1, ALYREF, TRNT1, CPSF2, SRP68, RBX1, GINS2,
ALG11, POLR3H, INTS11, OGT, RPLP0, BCL2L2-PABPN1, MED31, TTC27, UBE2N, NUP88, INTS9, UTP6, RPL27A, POP1, GPN2, EIF2S3, PSMD11, HEATR1, ESPL1, TUBB, PRKRA, ATR, PPIL2, MAK16, UTP4,
NAT10, LSM7, ERCC3, EIF3B, HMGCS1, SRSF7, PSMC3, ALDOA, CRNKL1, CDC7, CDC27, CDC16, CCT8, CCT3, SPOUT1, BIRC5, BANF1, AURKB, ATP2A2, ANAPC10, ANAPC1, ALG1L1P, ACTR10, ABCE1, YARS1,
WEE1, WDR33, VPS28, VCP, VARS1, USP39, UBTF, UBL5, UBE2I, UBA52, U2AF1, POLR1F, TUBGCP4, TSR2, TOP2A, TONSL, TICRR, THOC2, TBL3, SS18L2, SRSF3, SRSF2, SRP54, SRP19, SPDL1,
SPC25, SNRPG, SNRPF, SNRPE, SNRPD3, SNRPD1, SNRPA1, SMU1, SMC4, SF3B5, SF3B3, SF3B6, SF1, SEC13, SBDS, SARS1, RUVBL2, RTF2, RRM1, RPSA, RPS8, RPS7, RPS4X, RPS29, RPS28,
RPS27A, RPS23, RPS21, RPS20, RPS19, RPS18, RPS16, RPS15A, RPS15, RPS14, RPS12, RPS11, RPL8, RPL7A, RPL7, RPL5, RPL38, RPL37A, RPL36, RPL34, RPL32, RPL31, RPL30, RPL3, RPL26,
RPL24, RPL23, RPL21, RPL19, RPL18A, RPL15, RPL13, RPL12, RPL11, RPA3, RPA1, RGPD6, RCC1, RBMX, RBM17, RANGAP1, RAN, RAD51, QARS1, PSMB4, PSMB3, PSMA7, PSMA6, PSMA3, PSMA2,
PRPF38A, PRPF19, PRELID1, POLR3B, POLR3A, POLR2K, POLR2C, POLR2B, POLR2A, POLD1, PMPCB, PLK1, PKMYT1, PHF5A, PHB2, PHB1, PFDN6, PCNA, PAK1IP1, PAFAH1B1, ORC6, NUTF2, NUF2, NUBP1, NSF,
NPIPA5, NOP58, NIFK, SNU13, NEDD8, NCBP2, NCBP1, NARS1, CIAO3, NAPA, NAA50, NAA38, MED6, MED4, MDN1, MCM7, MARS1, LSM3, LSM2, LRR1, KIF23, KIF11, ISCU, IPO13, IMP3,
IARS1, HSPE1, HSPD1, HSPA9, H2BC15, H2BC7, H2AC14, GTPBP4, GTF2B, GSPT1, GPX4, GINS4, GINS1, FAU, FAM86B1, ERH, EIF4E, EIF3F, EIF1AX, DTL, DHDDS, DDX56, DDX54, DDX47, DBR1,
DARS1, CSE1L, CPSF3, COPB2, CHMP2A, CDK1, FARSB, CFAP298, PSMG4, NIP7, ARIH1, PPWD1, ATP6V0C, RPS3, CHAF1B, SOD1, THOC7, KAT8, SACM1L, RPL13A, GTF2E1, DAD1, XAB2, PUF60, POLR2F,
ARL2, RRS1, WDR75, NOP56, SMC3, RINT1, POLR1B, CARS1, RRN3, RPP25L, ATP6V1A, NUP85, BRF2, RPP21, PCID2, MCM2, RAC1, ALG1, EEF1A1, PSMC2, TRMT112, RPL17, SNRNP25, PES1, LSM5,
CDC23, CCNK, GPN1, CHMP6, PRELID3B, IGBP1, CDK9, SF3B2, KIN, SUPT5H, BUD23, PSMD6, AARS1, TAF6, TPT1, PRAMEF6, CHMP4B, EIF4A3, COPS5, ECD, PPIAL4G, NVL, SF3B4, PRIM1, PPAN,
RPAP1, DDB1, SAP30BP, LONP1, EEF2, HSPA8, RSL24D1, ANAPC2, TOPBP1, SUPT16H, PRPF4, DDX49, RCL1, TSR1, RHEB, TOP3A, H2BC3, SPC24, PSMA1, MED20, TRAPPC8, MIS12, ANAPC4, EIF2B5, MED30,
COPB1, UFD1, EPRS1, SNW1, SPCS2, DHX15, LTO1, TRAPPC1, SART3, CDT1, SNAPC3, RPF2, ACSL4, USPL1, WDR48, FBXO5, GTF3C1, WDR1, XRCC6, RPL10A, CNOT3, DYNC1I2, NUP160, SNF8, VMP1,
H2BC18, SNRPD2, NUP133, SNRNP27, NUP93, TRAPPC3, CLP1, DKC1, RACK1, SYMPK, COPA, RBBP8, EXOSC9, RPP14, PRPF31, TANGO6, HTATSF1, SKP1, ISG20L2, CTDP1, RPLP2, RPA2, RPP30, DYNLRB1, GNL3,
EIF3I, RABGGTA, POLR2L, SRBD1, WDR43, HNRNPL, PNO1, NPAT, AQR, MCM3AP, BUB3, BCAS2, RACGAP1, KARS1, CDC45, TXNL4B, MFAP1, DDX20, TP53RK, POLR2G, ALG2, UTP25, DNMT1, DONSON, MED22,
ARF4, CDC5L, TAF1, TSG101, RMP64, CTCF, BCL2L1, SPRTN, ATP6V1B2, CKAP5, ACTL6A, PRPF38B, HNRNPK, RFC5, EFTUD2, MTREX, DHX37, RFC2, SSRP1, PSMD3, POMP, MTBP, HAUS1, TUBGCP3, RIOK1,
EIF2B2, SUPT6H, SSU72, GNL3L, PCF11, CHEK1, PAM16, CINP, EXOSC2, TAF1A, CCNA2, DHX33, POLR1E, POLR2H, PSMB2, KPNB1, UPF1, LYRM4, MCM5, SRSF1, TIMM13, TSLIG1, RPL6, SEPSECS, SDAD1,
PSMA5, HINFP, TUBGCP2, ZNHIT2, COPZ1, POLR2D, WDR46, CHCHD4, INCENP, NOB1, NCAPG2, MASTL, CCT6A, MCM6, RAD51C, EFL1, PSMD2, ADAR, GGTLC2, SEC61G, HAUS6, BNIP1, EIF6, INTS2, KANSL2,
MAGOH, NOL9, NCAPG, PDCD7, DDX51, TOP1, GGPS1, RFC4, PDCD11, UPF2, LARS1, NEDD1, AAMP, VIRMA, SNRPB, CWC22, IPO11, CDC20, WDR18, LSM4, RNPC3, ARMC7, PWP2, PSMD12, HAUS4,
RAD21, XRN2, POLR3K, POLR1H, RBM14, PSMB1, BYSL, USP5, TIMELESS, EIF2B4, XRN1, RAE1, HNRNPH1, SDE2, EIF2B3, EIF3E, RSL1D1, RPL23A, NOL8, CCNH, RIOK2, THOC1, PRPF18, RPL35A, LSG1,
KNL1, SNAPC2, MED21, PSMC6, INTS3, HMGCR, DDX52, SLC35B1, TRMT5, PRMT1, NKAP, TAF1C, NOM1, EXOSC4, SMC1A, NDOR1, PDRG1, NAA15, RRP1, AFG3L2, RPS6, LSM11, NUS1, WDR82, LTV1,
UTP23, CDC6, PCYT1A, CDC26, EXOSC6, RPLP1, UTP15, RFC3, INTS7, EIF3D, TGS1, OSGEP, POLR2E, CPSF1, POLD3, NSL1, MCM10, MEPCE, ANKLE2, FCF1, KIF18A, POLD2, CHAF1A, ZC3H8, DDX21,
DUT, PSMA4, NOL6, PSMB5, NUDT21, BRF1, CDK11A, PPP1R10, GINS3, NOL10, COPS2, EXOSC3, HAUS7, RBBP5, TTC1, ANAPC5, RPS5, HARS1, RPL14, NOL7, UBE2C, RPS2, DDX11, COPE, RBBP4,
DDOST, TPX2, UTP18, UTP20, BMS1, VPS25, RPL18, RABGGTB, GNL2, LUC7L3, INTS4, CLTC, RNMT, MED17, RPS24, PSMB7, THOC5, SRCAP, AATF, TRIAP1, EIF3C, CRCP, IMP4, CDK7, HCFC1,
FAM50A, LSM6, TBC1D3F, WDR36, ELOB, PRPF8, TUT1, RPL27, URB2, SEM1, POP7, YBX1, PSTK, POLR3C, EIF3CL, POP4, PRC1, NSA2, TXN, PHAX, CDC42, URB1, RBM19, DSN1, PABPC1,
COPG1, SRPRB, CTR9, HSCB, RPL36A, RARS1, NUP155, RRM2, ATP6V1E1, SAE1, ALG14, TFIP11, CDC123, GRPEL1, CCDC86, RMP24, WDR3, POLR1C, POLR2I, MTOR, DDX59, ABT1, POLA1, EMC3, WDR12,
NOC4L, TOMM22, PTTG1, TBCD, TAF1B, MCM4, COPS6, ACTR2, USP17L5, RNGTT, DNAJA3, POLR1A, SCFD1, PSMD13, PPP1R8, H3C14, EMC7, NRDE2, CLNS1A, UBA1, KCMF1, DCTN3, RPL35, CCT2, PPP1CB,
TXNL4A, SYS1, EIF1AD, GPS1, FARSA, SPCS3, URI1, TTK, RPS9, DDX10, YJU2, GOLGA6A, TNPO3, GBF1, SKA1, PSMD14, PREB, SRPRA, EXOSC8, GTF3A, C19orf53, U2AF2, RPAP2, MPHOSPH10, HAUS3,
PPP1R12A, RGPD2, ARGLU1, ETF1, PFDN2, SCD, ATXN10, ARFRP1, RPL4, SART1, RNF113A, PWP1, TUBGCP6, SF3A2, PDPK1, MFN2, TARS1, EIF2S1, NUMA1, SF3B1, SNRNP35, XRCC5, TRAPPC11, ZCCHC9, NOC2L,
DDX27, CSTF3, TIMM44, WDR70, ATP6V1G1, PNN, USP37, PSMD4, SFPQ, NOPCHAP1, H2BC9, LSM10, PPP1R11, NAA20, NMD3, NLE1, H3C13, PRPF3, PCBP1, RPL22, NOL12, TIMM9, SIN3A, BOP1, DHX8,
MED27, SMG6, MED28, HNRNPU, POTEI, RBBP6, CENPC, NCAPH2, ZNG1C, CENPN, TUBGCP5, VDAC1, CIAO2B, ZPR1, GTF2F2, RPS10, BRIX1, NUP214, CIAPIN1, CTDNEP1, POLA2, HYPK, RRP9, SNRNP70, NGDN,
FAM32A, CCT7, BUD31, CDC37, ORC1, NUP205, PSMG3, ELOC, THOC3, ABCF1, ARCN1, ATP6V1D, METTL16, NSMCE2, FDX2, MYC, DYNC1H1, ZNF830, PSMD1, RPS13, H2BC4, SENP6, FSAF1, RPF1, RRP15,
RPL7L1, HSPA13, MED7, POTEM, CAB39, PLRG1, WARS1, NUCLEOLIN, SYF2, UBE2M, SMC2, GARS1, RBM25, FNTA, YAE1, CDC73, UBE2S, TAF12, NOP14, SMC6, SAP18, RHOQ, CTAGE9, CUL3, NOP53,
GPKOW, ELAC2, DHX36, GUK1, U2SURP, STX18, NDC80, PPA1, SNRNP200, NOP10, SGO1, RPTOR, INTS8, ESF1, UBE2L3, BCCIP, ZC3H13, PGGT1B, UTP11, MYBBP1A, ZNG1A, CENPK, NPLOC4, PPIL4, POLE,
CDCA5, LCE1A, PAF1, DHX16, IARS2, TUBA1C, ATP6AP1, ACTB, SLC7A6OS, POLR3F, RNF4, EIF4G1, KRR1, ATP6V1C1, EBNA1BP2, CHERP, UFC1, GEMIN5, POLR3E, RAMAC, PPP2R1A, TCOF1, TRAPPC2, SNAPC5, KRTAP21-1,
NHP2, TUBA1B, CENPE, NPM1, AFG2A, RRP7A, TPRKB, DHX38, CEBPZ, PELP1, GRWD1, SNAPC1, EIF1, CTNNBL1, NELFCD, AKIRIN2, NRF1, GTF2H1, RNPS1, PLK4, GABPB1, EIF5B, EIF2S2, AHCTF1, MAT2A,
PSMC4, HAUS5, COPS8, GTF2H4, DNAJC17, UROD, CENPW, EIF3M, SRRT, BET1, TRAPPC5, NOP9, SKA3, CHMP3, SMNDC1, NOLC1, NOL11, ZNHIT3, SF3A1, NAPG, SRFBP1, BRD4, GEMIN8, NRBP1, UBAP1,
NUP62, CDC40, 729574, SMC5, NCAPD3, FGFR1, CENPI, UBA2, MCRS1, OPA1, PTK2, AURKA, RPN2, PABPN1, COX17, PRAMEF5, PSMD7, ATL2, DBF4, H2AC16, RNF103-CHMP3, KRTAP5-6, NASP, RASA4, ERVW-1,
TMA16, NELFB, UBE2D3, MZT1, SUPV3L1, PPAN-P2RY11, DCTN5, SRP72, SMARCA5, TAF7, EIF3J, SON, EIF3G, RPAP3, EXOSC5, EXOSC7, SRSF11, ESS2, ISY1, TOMM40, DNM2, FXN, H3-4, CDK2, CENPM,
USP1, SNRPB2, YKT6, AMY1B, H2AC15, H2BC13, NUBP2, SLC39A7, UBA3, NAA10, WTAP, DDX41, USP10, PRPF40A, COX7B, TERF1, RNF20, RPS19BP1, DDX24, EEF1G, NHLRC2, MMS22L, ELP3, ARPC2, GTF2A1,
SEPHS2, EIF5, DCTN2, FERMT2, ATRIP, MCM3, CDCA8, INTS5, PRPF6, DTYMK, HAUS2, UTP14A, RPL28, TAF10, NUP107, GPN3, ENY2, SHQ1, DDX23, VPS13D, ZNF207, ZNHIT6, CLSPN, MIMS1, ZNFX1,
PISD, ATP5MG, GTF2F1, AK6, PPIA, OSBP, RBMX2, CCT5, GGTLC1, CCDC174, AFG2B, ANAPC11, NBAS, PMF1, CSNK1A1, NOC3L, LAGE3, ERCC2, KRTAP9-4, ATP6V0B, FCGR1BP, MRPL34, GEMIN6, UBB, NOTCH2NLA,
GEMIN4, DMAP1, SRRM1, GTF2IRD2B, WDR5, ACTR6, NDUFC2-KCTD14, EDF1, RBM39, HNRNPC, SAMM50, DDX55, MBTPS1, PRDX1, PSG2, CNOT1, TTF1, HAUS8, E2F3, ITGAV, EMC2, KANSL1, THG1L, GOSR2, RBM8A,
GABPA, TRRAP, COPS4, VRK1, CCDC59, LIN52, DDX18, GTF2E2, HJURP, TTI1, IFITM3, SRP9, PGAM4, ZWINT, MRPL45, OLA1, ATP5F1A, DCP2, SKA2, GOLT1B, NUFIP1, KDM8, CSTF1, UBR4, USP8,
YTHDC1, SUGT1, SURF6, BANP, DPH3, GPHRA, TAF1D, CRLS1, AKTIP, PSMC1, LAMTOR3, SLBP, METTL14, RTF1, HSP90B1, DNTTIP2, METAP2, BUD13, DPAGT1, BLM, TIMM10, NACA, RUMY4, TAF5, MED26,
RPN1, SBNO1, USE1, SNAPC4, MED29, RIC1, SVBP, RPP40, TELO2, MYH9, H2AC17, RBM28, MT1E, RPL10, DDX6, ALG13, ARPP19, NCAPD2, NFYB, NAA25, ARPC4, NUDC, YWHAE, MOB4, MLST8,
SUPT4H1, ZBTB17, COPS3, MTPAP, PPRC1, NFS1, POLR1G, CAPZB, GTF2H2C, DNAJC19, INTS1, RFT1, RTEL1, GTF3C2, KRTAP5-1, UBA5, NDUFB9, UBE2NL, GEMIN7, CACTIN, CENPL, H2BC8, EXOC1, RPS25, NUTM2F,
RRP36, MRPS21, ATP5F1D, GTF3C3, NUP153, AQP7, NFYC, EIF5A, NELFA, H3C4, UFM1, FTSJ3, POLR1D, EAF1, H2BC11, SSX2, SSB, DSCR4, SRSF10, SEC61A1, PTMS, FTH1, CRCT1, POLE2, MNAT1,
EMC4, SFSWAP, ZNF143, PPP4C, LCE1F, RRP12, CCT4, THAP5, RFC1, H2AC6, RAD17, SNX6, EEF1B2, DUXA, CSNK2B, CPSF6, SUDS3, PRDM10, INO80, ATP5PD, SURF4, PPP1R7, CUL1, RBMXL1, EXOC3,
ZNF593, POLR3D, MMGT1, TMEM242, FIP1L1, WAPL, NRBF2, YWHAZ, CNGA1, NUDT4, DDX46, ICE2, ZBTB11, SETD1A, SUCLA2, RAB7A, NDUFAB1, MIS18BP1, TRMT10C, TMEM183A, NUP43, DHFR2, SKIC8, ACTR8, TIPIN,
RRAGC, GTF2H2, MAD2L2, ILF3, METAP1, SEC62, CRKL, ZNF335, GAR1, XPO1, KRTAP4-11, AP1S2, REV3L, ANLN, RBM42, TAF13, PRAMEF7, GFER, WDR25, FECH, GPATCH1, AIRIM, MRPL42, HEPN1, TUBG2,
FAR2, LIG1, MED14, DNAJC8, FBXW11, BACC1, H3C8, UTP3, H2BC5, ZNF431, MED10, TTI2, POTEE, CD3D, NUP98, TSEN2, ZNF407, ATP6V1F, RSPH9, PGK1, MBTPS2, CCDC12, H2BC21, MED18, MAGED4,
MRPS5, CNTNAP3B, NOP2, SMG1, EGR2, VCY, PRAMEF11, PNISR, EMC6, AKR1B15, VPS54, VPS36, TBCE, CEPT1, TFAM, SKP2, ZBED11, SLC9B1, EIF4A1, RCN1, ATP6V0D1, ZZZ3, PSMG1, SMG7, RANBP2,
ACIN1, VPS52, STRAP, ACTR1A, DDX39B, HSPA5, NSMCE3, PTPN11, SLC25A5, PPP1R14B, ANAPC15, LIN9, H4C11, PRP4K, CHMP5, PNPT1, CWF19L2, KAT5, LMO7DN, MT1B, TAF2, TRIM37, RMI1, USP18, CUL2,
RPAIN, PIGC, FBL, BRD2, NCAPH, TINF2, WDR55, WBP11, TBCC, TRIM49D1, SNIP1, LGALS9C, IK, RAB5A, ZMAT5, MRPL23, ILF2, ZNF98, CMC1, SPRR2G, TIMM29, MAD2L1BP, FAM204A, PMPCA, SIGLEC11,
PPP3CB, DEFB114, CENPT, POTEG, RBM44, ZNF236, PAXBP1, TM2D2, KRTAP12-4, ECT2, PSG6, KRT86, RBM48, FANCI, RIF1, ADAMTS3, TSEN54, FAM168A, EEF2KMT, DDX3X, DR1, ELP4, EP400, RRAGA, VPS72,
TRMT6, FKBP1A, HYOU1, ZNF574, CTAG1B, UBE2V1, H2AC12, DYNC2LI1, SMS, HSPE1-MOB4, SUGP1, BNIP3, TIMM22, NDUFB3, EIF4B, SRP14, PSG4, COX6A1, USP36, PAPOLA, XAGE3, HAPLN2, PCBP2, ANGPTL5, WNK1,
NUP54, SFTA2, PPP1R2, EFHD2, SCGB1C1, PABIR1, SEC16A, YME1L1, CCDC144A, CYFIP1, H2BC6, BUB1B, RAD1, ATP5F1B, IPO7, HNRNPA1, URM1, VHL, BCAP29, PKM, MED8, DENR, ILK, TOR1AIP2, MRPL16,
CCDC144NL, PRAMEF1, TAF3, NFYA, ATP5MF, MRPL57, KRT83, PIK3R4, TCEAL3, ATP5MGL, ORC4, CIRSR, CALML6, RANBP3, LCE2A, SYT15, NELFE, LCE2C, ZNF85, CCDC107, TARDBP, LILRA6, GOT2, ZNF501, XRCC2,
ORC3, MRE11, LIMS1, KRTAP5-8, C3orf38, MRPS11, H3C11, PSMD8, SPINK9, ABHD13, UQCC3, GTF2H3, KIF18B, XPO5, DMRTC2, ERCC6L, BTF3, MYL12A, SEC63, MAGEA2, PPP2CA, LENG8, RABL2A, PITRM1, GTF3C5,
IL6ST, BMPR1A, KIF20A, TTC4, TLK2, FIS1, H3C15, EIF1AY, MRPS14, ORM1, TRAPPC13, MRPL17, C16orf90, KRTAP4-7, DPH1, PTTG2, KRTAP10-3, BAP1, PLA2G10, COMMD3, SPDYE1, SNRNP48, TAX1BP3, ATP2B1, CTU1,
VTI1B, OXA1L, ATP5F1C, EHMT2, NSFL1C, ASH2L, PDAP1, YEATS2, POTEJ, ELP1, LETM1, MIX23, FAM25A, YARS2, POC1B-GALNT4, MT1H, USP17L10, ZNF559, GPR61, ADAT3, ZNF622, ZRANB2, TAF8, PRR13, VPS35,
EXOC4, ZNF285, ZC3H18, PTBP1, CEP85, TEX19, RPL36AL, NUP35, LDHA, MESD, BARD1, ERCC4, CDS2, KIF4A, H2AB1, CMC2, MOCS3, PRKAG1, MRPL58, TRAIP, CEACAM6, HGS, CEP192, HIGD2A, HBS1L,
PPIE, KIAA1143, PRKAR1A, ZNF492, EXTL3, UBE2D2, RNF40, FAM91A1, DNAJA1, MPHOSPH8, ISCA1, DDX50, MRPS18C, NXF2, ATP6AP2, MARS2, MTIF2, BPTF, AZI2, GPHRB, TMA7, DDRGK1, VNN2, BAK1, YIPF3,
FDXR, EXTL2, ZNF83, EIF5AL1, IMMT, IQCB1, PCM1, CDC25B, MRPL27, RPUSD4, PRDX2, DAZL, DCTN6, SLC39A10, COMMD6, LGALS7B, PPP1R26, PDCD5, ATP6V1H, ZNF148, SOFU1, BMF, WDR77, RICTOR, CRIPTO,
HIGD1A, ANKRD65, STAG2, PPP1CA, RTCB, RNF24, H2AC25, DMRTC1, RNASEK, CHMP7, EXOC2, SCAF1, KRTAP9-6, UPK3BL1, RUVBL1, TSC22D2, ARID2, CELSR2
